Organism: Homo sapiens
Source: Enrichr library SysMyo Muscle Gene Sets
Set type: genes differentially expressed in disease samples or models against controls
Resource: http://sys-myo.rhcloud.com/

Up-regulated or higher (78):
ZNF225, SCYL3, FOSB, MYL5, DBF4, PKIG, EIF3G, JUNB, ALKBH4, PRICKLE3, DUSP1, ZNF79, UBR7, UPK3A, NUP85, FRAT1, ATF3, KLF2, RP11-505K9.1, ZNF554, ZNF324B, EGR2, CH25H, SOCS3, PRMT9,
FITM1, ZNF619, DYRK2, NR4A2, ZFP36, IRX5, MYL12A, CHST7, CITED2, KRT16, FOS, DHRSX, XIRP1, HLA-DQB1, ZSWIM7, JUN, HSCB, LCN8, EGR1, INSYN1-AS1, PROSER2, SNHG26, EEF1AKMT1, NSUN4, SOX4,
RP11-88E10.5, KLF4, ATMIN, CDAN1, C14orf93, CD69, IL6, ZNF582, IER2, TTYH2, MYC, CTSC, NUP35, LRRC2-AS1, CEP72, CEL, PTRH2, PRODH, GADD45B, POLR1A, UQCC4, GRHL2, OTUD1, MRPL24, DUSP2,
AAR2, TRMT5, PPP1R15A

Gene list: MGS607 Human old quad 1h ischaemia ischemic preconditioning v healthy GSE21164
Study: GSE21164
